Organism: Homo sapiens
Source: Enrichr library LINCS L1000 Chem Pert
Set type: genes differentially expressed after treatment with a drug or compound
Resource: https://clue.io/

Up-regulated or higher (8):
- NUBP2 (NUBP iron-sulfur cluster assembly factor 2, cytosolic)
- LDHC (lactate dehydrogenase C)
- AK2 (adenylate kinase 2)
- NRF1 (nuclear respiratory factor 1)
- DOCK9 (dedicator of cytokinesis 9)
- PXN (paxillin)
- BEX4 (brain expressed X-linked 4)
- NPAS1 (neuronal PAS domain protein 1)

Down-regulated or lower (25):
MAPKAPK5, ELAVL1, ATG9A, TAX1BP1, DNPH1, ALX1, DLEC1, HLA-DRA, BRD3OS, KBTBD2, PIN1, TICAM1, CFLAR, ATP1B1, DUT, DDX31, BCLAF1, FERMT2, ATP6V1C1, NPM1, CAPN10, NRAS, GRIN1, ACTG1, CCHCR1

Set: CPC020 PC3 24H-cogentin-10.0
